Organism: Mus musculus
Source: Enrichr library RNAseq Automatic GEO Signatures Mouse
Set type: genes differentially expressed between conditions of a GEO RNA-seq study

Up-regulated or higher (250):
Acsf3, Adcy6, Aicda, Aldh1a3, Ankib1, Aoc3, Aqp4, Arfgef3, Arhgap28, Arhgap31, Arhgap8, Arhgef33, Arl5c, Atrnl1, Atxn1, Atxn1l, B3gat3, Bach2, Basp1, Bcl2l14, Bdkrb1, Brd10, Bst1, Cachd1, Cacng6,
Caskin1, Ccdc146, Ccn4, Ccni, Ccno, Cd276, Cdk5r1, Ceacam15, Cecr2, Cfap184, Cftr, Cimip3, Cirbp, Cldn13, Cobl, Coch, Cpeb4, Crym, Csf2rb2, Csn2, Cstpp1, Ctdnep1, Cttnbp2, Cxcl1, Cxcl9,
Defb25, Dip2b, Dkkl1, Dnah5, Dnajb9, Dnase1l3, Dot1l, Dusp8, Eaf2, Efna2, Efnb2, Elapor1, Elovl2, Endou, Epcam, Ephx4, Epsti1, Esm1, Eva1a, Fam89a, Fbrs, Fbxo2, Fcgbp, Fndc5, Fosb,
Foxn2, Foxp4, Gal3st2, Gfpt1, Glcci1, Glipr2, Gm15501, Gm20716, Gm3055, GM42742, Gm4459, Gm7336, Gng4, Gpat2, Gpr132, Gpr3, Grhl1, Gyg1, H1f10, H2-Eb2, H2-Q4, H2-T22, Hdac11, Hivep1, Homer2,
Hook1, Ica1l, Iffo2, Igha, Ighg1, Ighg2b, Ighv1-12, Ighv1-39, Ighv1-47, Ighv1-69, Ighv5-9, Ighv8-12, Ighv9-4, Igkv12-98, Igkv16-104, Igkv19-93, Igkv3-1, Igkv5-37, Igkv5-45, Igkv5-48, Igkv6-32, Iigp1, Il21, Il27, Inpp5j,
Insl6, Insm1, Irgm2, Itga3, Jag1, Kcnc3, Kcnj9, Kcnq5, Kdm2b, Klf4, Klhl35, Lgr4, Liph, Lmo7, Lrrc26, Lsmem1, Ly6k, Mab21l3, Madcam1, Maff, Map4k4, Mapk3, Marchf6, Marcksl1, Matn4,
Mef2b, Meox1, Mettl27, Mex3b, Mfsd2b, Mfsd6l, Mtfp1, Mtss2, Mzb1, N4bp1, Nat8f3, Ncoa7, Nfe2l3, Nol4l, Nphp3, Nrcam, Nuggc, Otos, P3h1, Pakap, Papss2, Parva, Pcbp4, Pim1, Pla2g4c,
Plcd3, Plcl1, Plekhm2, Plekhs1, Plppr4, Pmepa1, Pogk, Ppp4r2, Psd, Pthlh, Ptpn21, Pum2, Rab21, Rad21, Rarres1, Rassf3, Rassf6, Rbbp6, Rbm38, Reln, Rgs13, Rhoc, Ric1, Rnaset2b, Rpl19-ps11,
Rybp, Scgb1a1, Sec14l3, Selenom, Sema6d, Sema7a, Serpinb6b, Sgca, Shisa8, Slc15a3, Slc25a4, Slc26a2, Slc30a4, Smagp, Sncg, Sned1, Snn, Sostdc1, Sox5, Sp140l2, Src, Ssh1, Stat4, Stox2, Stum,
Suco, Tbc1d24, Tead2, Tgfa, Tgif1, Tgtp1, Tm4sf5, Tmed8, Tmem150c, Trim69, Trpc1, Tsc1, Tspo, Ttc9, Ttyh3, Txndc17, Ubd, Ube2z, Ulk4, Washc1, Xlr3b, Zbtb10, Zc3h12a, Zfp219, Zfp36l1

Down-regulated or lower (250):
1700010I14Rik, 9430015G10Rik, A930011G23Rik, Abcb9, Acap1, Acp3, Adgrl4, Adh1, Afap1l1, AI467606, Aldh1a1, Aldh1a2, Alox15, Alox5, Aqp1, Aqp3, Arhgef26, Arhgef37, Arhgef39, Arl14, Asic2, B3galt5, Bank1, BC068281, Bcl2,
C1qtnf9, C5ar1, C6, Ca4, Calhm5, Cav1, Cavin2, Cbr2, Ccdc159, Ccdc184, Ccdc85a, Ccr6, Ccr8, Cd163, Cd209f, Cd209g, Cd55, Cd96, Ces2d-ps, Chad, Chn2, Cited4, Ckb, Clec4b1, Clec4b2,
Cma1, Cnga2, Cntn1, Colgalt2, Cpa3, Cracr2a, Csf2, Ctsw, Cxcr6, Cyp2j6, Cyp4b1, Cyp4f18, Cyp8b1, Cysltr1, Cysltr2, Cyyr1, Dab2, Ddah1, Ddx60, Dll1, Dok2, Dpep2, Ecm1, Efhd1, Eif4a-ps4,
Emcn, Erdr1x, Etv1, F13a1, F2r, F5, Faah, Fam184b, Fbxl21, Fcer1a, Fcna, Fcrl2, Fhl2, Fkbp4, Fpr1, Galnt14, Gas6, Gata2, Gata3, Gimap3, Gimap6, Gm13285, Gm15276, Gm15740, Gm3500,
Gm44245, Gm5541, Gm5622, Gm8108, Gm8818, Gm9797, Gpihbp1, Gpr15, Hmox1, Hs3st3a1, Hs6st2, Hspb1, Hsph1, Igfbp4, Igfbp7, Ighg3, Igkv14-126, Il17rb, Il17re, Il23r, Il27ra, Il2rb, Itga2b, Itgae, Itk,
Kank3, Kcna5, Kcnk1, Kcnq1, Klhl13, Klrb1b, Klrb1c, Ldb2, Lingo2, Lingo4, Lrp3, Lrrc57, Ltb4r1, Ly6c1, Lyve1, Maged2, Map10, Mapk12, Mboat1, Mcf2l, Mcpt4, Mgl2, Mmp9, Mmrn1, Mpdz,
Mpped2, Mrgprb1, Msr1, Ncr1, Nebl, Nr1d1, Nrap, Nsun5, Ocstamp, P2ry1, Pcdh7, Pcdhb17, Pcdhga11, Pde8b, Pdlim1, Pf4, Pgm2l1, Plxdc2, Plxnb3, Podnl1, Ppp1r3b, Prkcq, Prr29, Psd2, Ptprb,
Pxdc1, Qpct, Rab19, Rab4a, Ramp2, Rgr, Rorc, S1pr1, Satb1, Cd36, Scg5, Sdc1, Sele, Selp, Serinc2, Serpinb2, Serpinb7, Sh2d2a, Skap1, Slc40a1, Slc6a12, Slc6a13, Slc6a19, Slco3a1, Smoc2,
Snai3, Sod3, Sox17, Spata31e2, Spice1, Spmip4, St3gal6, Syde1, Tdpoz8, Tdrd9, Tek, Tesmin, Tex12, Themis, Thop1, Thsd7a, Tie1, Timd4, Timp3, Timp4, Tm4sf1, Tmem182, Tmem204, Tmem45b, Tnfaip8l3,
Tnfrsf25, Tns4, Tpsb2, Tpsg1, Trav11, Trbv13-1, Trdc, Trgc1, Trgc2, Trgv4, Triqk, Trmu, Ttc27, Ttn, Ushbp1, Vsig4, Vsx1, Wfdc18, Zbtb16, Zfp536, Zfp583, Zfp819, Zfp94, Zkscan7, Zmat4

Set: Zbtb46 Mediastinal Nodes Previously GSE144755 1
Study: GSE144755
